Organism: Homo sapiens
Source: Harmonizome dataset Carcinogenome Chemical Perturbation Carcinogenicity Signatures
Set type: small molecule perturbation
Association: gene-small molecule perturbation associations by differential expression of gene following small molecule perturbation
Measurement: gene expression by L1000 assay

Increased expression (376):
ABCB6, BLCAP, LRP10, CDPF1, INPP1, ABHD4, DUSP14, DDB2, MICALL1, TXNRD1, P4HA2, RFNG, TUBB6, GNAI1, CCDC92, POLD4, CPSF4, RPS6KA1, DYRK3, KEAP1, PRKCD, GPC1, RALGDS, FOXJ3, TIMP2,
LSR, CLPX, EGF, NOTCH1, DNAJB2, SHC1, MOK, DRAP1, ALAS1, IGFBP3, PMAIP1, ASCC3, ADGRG1, KIFBP, SQOR, BDH1, SCPEP1, DFFA, IER3, RPL39L, TESK1, NFKBIA, FOSL1, CBR1, DHRS7,
TERF2IP, STXBP2, VAT1, HMOX1, XPC, ATG9A, NIT1, PNKP, ZNF79, BAX, MAPK13, CCDC86, STAT3, CBR3, TRIM16, CCND3, CASC3, CEL, ABCF3, SMAD3, COL17A1, KCNK1, POMZP3, TNIP1, RIPK1,
FPGS, ZNF212, RALB, GPN2, MAP7D1, RAP1GAP, DNM1L, CREG1, FDXR, GCLC, TIGAR, MINDY1, DDR1, HSPA1A, TNFSF9, PACSIN3, THSD1, TRIM32, CARMIL1, CABYR, MAPKAPK2, FASN, SERPINE1, MVP, CYP4F11,
COL7A1, CDK5RAP1, FRS2, FBRS, ROGDI, H2BC21, TSKU, PRKCQ, METRN, STOM, SHB, ORAI3, SSBP2, TRIT1, ELAC2, PITPNM1, CNPY3, KDM3A, KDM5C, BNIP2, TOR1A, TBPL1, KIF20A, PDLIM7, OSGIN1,
NSUN3, TP53I3, GAA, PSMB10, DUSP6, SKIC2, GABARAPL1, STX4, TOMM34, MCOLN1, RAB8B, PHLDA3, GADD45A, PIAS3, PRSS8, PLOD3, ADRB2, UBAP1, SEMA4A, HSPBAP1, ALDH1A3, ADGRE5, MCCC1, LOXL1, TICAM1,
CSRNP2, TSEN2, TNKS2, ANGPTL4, ATG2A, JUP, DUSP11, BPNT2, ZNHIT2, FLNA, RABGGTA, MICAL1, UBA1, MARCHF5, RCOR3, UBE2A, AAR2, RGS20, YAP1, SART1, IL4R, PHKG2, BTG2, THAP10, LAMB3,
SURF2, ZNF282, TRIM68, SLC22A4, TRIM8, CDK9, PSMB8, SETD1A, TRAFD1, TKTL1, PAGE4, HSPB1, RAB38, GATA2, MNT, EIF2B5, GCLM, NINJ1, CNKSR1, PRKD2, RNF4, FOXO3, BCL9, CES1, GRN,
PLS1, MGRN1, ST18, SLC6A15, RIPK4, UCHL1, SRC, SGSH, FBXL12, EVL, KHDC4, RIN1, RELB, SFTPB, GSTZ1, PTGES, MOGAT1, ANKRD10, FABP6, LRRC41, SBNO1, BAG3, RGL2, RRP12, BRMS1L,
DHX8, KLHL36, YEATS2, JADE2, ETV6, PDCD10, TNFRSF1A, AKR1C3, BECN1, KRT7, PIP5K1A, CHD8, SMC1A, EYA4, ABL1, EHBP1L1, ELMO2, RIOK3, APOBEC3C, SREBF1, GPBP1L1, NOL3, HGS, TCF15, TBK1,
NT5C, NUAK2, KMT5A, PSMD2, LSG1, EML3, ZNF227, SUPT6H, LIF, PIGB, HDAC7, TSPYL2, RBKS, DDB1, ARAP1, NFKBIE, TEX10, CDIP1, GNB2, PPP1R11, CDR2L, RAB1B, DZANK1, SLC75A1, UBE2Q1,
TPST1, PSMD5, CYB561, THUMPD2, MBD1, RAB9A, UIMC1, TEAD3, CRISPLD2, UBL4A, PORCN, TFE3, AP2M1, SAR1B, MICA, LRRC42, CRK, TNFSF14, MAP3K14, RNF25, ZYX, RALGAPB, GYS1, DGKA, GSDME,
GMPR, UPF3B, EDN2, PHF1, UBE2H, MBOAT7, DNTTIP2, NAA40, SLC25A44, NFKB2, PROCR, ZDHHC24, YY1AP1, PIR, LAP3, NR3C1, VLDLR, VDR, GANAB, ROBO3, SDF2, OPLAH, PPM1D, CIC, RRAGC,
ANAPC2, TNFRSF10B, NAA60, PXDC1, G0S2, EAPP, METTL22, GTF3C4, MED9, PRCP, RELA, STIP1, TOM1L1, OGDH, KRT8, PRRG2, ADAM15, SCAND1, TBC1D31, RIC8A, HPSE, PLTP, ZXDC, HADHB, OFD1,
PARP2, ZNF580, SMUG1, SUPV3L1, GOLM1, ZRSR2, CLK3, RPRD2, GNL1, NFRKB, HROB, CDK11A, LTB4R, PILRB, PLEC, ALX1, CORO1A, BBC3, SH3GL1, COL16A1, NQO1, CNPPD1, METTL25B, CHAMP1, TNFRSF12A,
TSPAN3

Decreased expression (568):
RPS4Y1 FGFR4 PECR PGM1 PYCR1 C5 MSRA CDC20 HMGA2 EPB41L2 PLEKHJ1 TCTN1 RPIA PCCB POLE2 USP6NL MYBL2 DDX3Y RSU1 PLK1 IARS2 ZW10 HMGCR ANO10 PSMG1
HMGCS1 PSRC1 CCNA2 AURKB ISOC1 CCNB1 STMN1 ALDH1A1 PKIG HEATR1 MRPS16 C2CD5 TIMM9 MNAT1 PROS1 SYNE2 CEBPA CLIC4 SOAT2 SLC7A5 HERPUD1 ITIH2 MAP3K4 CDKN1B CDK1
EIF4EBP1 ENOPH1 PCNA MRPL12 SLC25A13 APOH CHMP6 AHSG HS2ST1 NUP133 FDFT1 ASGR1 CDK4 AMBP HLA-DMA SERPIND1 NIPSNAP1 MIS18A GET1 SLC43A1 SERPINA7 FOS KIF15 MTA1 SERPINC1
SPAG4 MYLK A1CF SLC35F2 TRIB3 COX16 WDR7 CPB2 TBC1D8B KDELR2 UBE2C COPB2 NT5DC2 NCK2 APOA2 FBF1 STUB1 SLC1A4 ITIH3 SAA4 CDO1 AKR1D1 LBR TLCD3A PLXDC2
BIRC5 HADH VPS28 CTSL PNPLA3 DSCC1 COL1A2 LOC124907782 GDPD5 SLC44A1 CFHR2 ACAA1 ITGB5 APOC3 MYC LGALS8 ASGR2 ERBB2 MYRIP POLR2I SNX6 USP1 ADH6 ENPP1 SLC35A1
APOM GFOD1 BNIP3L AGPAT5 FABP1 SDHB UGT2B17 MYO10 L1TD1 TRAK2 SLC17A2 PLCXD1 PHKB NRIP1 PAH UGDH HAT1 GPC3 EDIL3 FLVCR2 ANAPC15 GIPC2 DNAJC9 SLC6A1 MRPS30
TMEM97 EMID1 GDPD3 ITFG1 MYOC SYNJ2BP PLA2G2A HNMT FBXO5 SLC2A2 RFC2 OXA1L BZW2 AP1AR SLC30A10 PCBD1 PPFIA4 CCT6A DNMT1 SULT2A1 CENPM ABI3BP ANXA7 LARS1 FGA
EIF4EBP2 HNRNPA3 SLC2A10 SLC66A2 TBC1D12 ALDH8A1 CRIPTO3 SIPA1L1 UGT2B28 ANG AKR7A2 PHGDH PEG3 HMGB2 AGXT TF CHEK2 SOX5 MAP4K4 CASP3 SLC17A9 GAP43 NDUFS7 GPR88 RTRAF
DENR ALDOC RABAC1 UTP20 TPM1 USP46 AMT MAT1A SMARCC1 ONECUT2 BUB1B CAPN9 LEFTY1 CHRM3 KHDRBS3 DERA F13B PAPSS2 SELENOF DPYSL2 HPX GATA4 RHOBTB1 ATP2B1 TBC1D4
IDI1 SERPINA10 LRRC59 RAB15 VSNL1 USP39 KLF6 WDR18 NTSR1 PAFAH1B3 MCMBP NAA15 VRK1 LSM4 VGLL4 CADPS2 PLG GINS2 KERA UGT2A3 COL6A3 PIPOX DENND10 VCAM1 TXNDC5
VTN SHMT2 MTHFD1 ENTPD5 TTC3 PLPBP ZIM2 MYO1D WASHC5 PDK3 PANK3 ATF6 USP12 MPHOSPH6 ST3GAL5 MBNL3 SERPINA1 F9 CPVL PEX5L CER1 SMARCB1 TEDC2 SATB2 PAK4
RNASE4 INPP5A CYP7A1 ABCG5 MSH6 AK4 TRAPPC6A MBL2 DNAJC15 IGFBP1 NLGN4Y CFHR5 ATP10A GMDS CMKLR1 PCYT2 RGN ANKH ATRNL1 ZBTB14 LRRC31 NUP85 SLC38A4 RUNDC3B PTGER4
GLDC FMOD ZMIZ1 NTAQ1 DTYMK PCCA ZNF385D TM4SF5 QPRT ANAPC1 COL3A1 ITGB3BP USO1 MCUB ORM2 EPHA4 TAGLN3 EIF2D MTUS2 ELAVL2 HNRNPCL1 ERO1A SLN ITIH1 KPNA2
ADH1A INHBE LIPC LIME1 TMPRSS5 BLMH CCT8 ARL6IP4 CAB39 PDE5A KDELR3 SEMA6D PSMB3 DDR2 BRD7 CA9 BMP4 DDX51 PTPRD TOMM20 NPC2 KALRN NUDT1 TACC1 ACTA1
FZD7 KLHDC2 NFIL3 TOP2B NRTN SYNPO2L SCN1A PXMP2 SCCPDH NOX1 PTPRB ENTREP2 SYTL3 RAPGEF4 DCHS2 CACNG4 NUP93 HNRNPA2B1 SQLE USP9Y SLF2 SLC68A1 PLSCR4 TCERG1 PIGR
EIF1AY PID1 TMED10 NR3C2 ZNF514 RBM34 GOLGA4 GCSH PCDHGA3 TLR5 TUBG1 FTCD CLIC3 MPZL2 MRPS7 PEBP1 KDM5D ZIC1 TOMM70 ARHGEF28 LATS1 RPL36AL XRCC4 TFRC C8B
UXT DKK2 VSIG4 CFHR3 VAPB RRAGA SCD EDN1 TM9SF2 CAMKK2 CDKN3 TRIM24 FABP7 TTR LRRC2 APOA1 CHL1 PGAM4 SYP AGGF1 ST3GAL6 TTF2 NDP LDHA MLLT10
CYBA POU4F2 UGT2B4 SYN2 HELLS TIMM13 CPNE2 ADNP2 GAST GPHN FCGRT CSGALNACT1 MATN1 PPP1CC SNRPA TUBB4A CASQ2 FAM20B TIPRL FGL2 AARS1 DUT ADAMTSL4 TNKS RASA3
NNT NLGN4X COBL MAP7 URB2 ARF1 EHHADH SUSD5 CYP51A1 PHACTR2 GPR12 MCRS1 CCDC177 PTGES3 RGS2 KHK CDK14 VIPR1 GNA12 MYL1 ATOH1 FHL5 TFB1M CA3 CYP3A7-CYP3A51P
GFUS MSMO1 EBAG9 FGB CDCA4 CEP192 DCK SAE1 RBP4 GINS1 GPX4 NDST4 NRAS CETN3 MAPK10 PSME3IP1 CSF2RB SEPTIN11 PRMT2 ACSM2A EVI5 FGL1 ABCC6 ART4 GLRX5
IL17RB TAS2R4 GJB1 ELOVL2 EFHD1 ANKRD28 RBFOX1 SCAMP5 UBE2NL GPC5 PROX1 PIP4K2B CDX1 PPP1R7 KIAA0586 ATP6V0B MYL4 DHCR24 RAB4B CSPG4 LGR5 TPSG1 ARB2A G3BP1 AURKA
UGT2B10 NXPE4 CYRIA PAPOLA TTC9 PRLR PPFIBP1 PIEZO2 AGL RTN3 INSIG1 PRKAR1B HBG1 TTC27 NUDT13 SGPP2 GPLD1 CLCN5 PCDHGA10 MILR1 MYH7B CHI3L1 SIGLEC1 SPHK2 PHYH
PLCE1 SLC22A7 ABCD4 EDAR KRTAP5-2 APOF TFAM PHOSPHO2-KLHL23 STAMBP GPT PRODH2 SLC17A7 PF4V1 SLC27A2 KATNBL1 NPAS2 POP5 PI15

Set: CRCGN008_HEPG2_24H:L16
benzo(a)pyrene 2.52 um perturbation at 24 h in HEPG2 (Carcinogenome)
